# CRCGN014_HEPG2_3H:I11

Organism: Homo sapiens
Source: Harmonizome dataset Carcinogenome Chemical Perturbation Carcinogenicity Signatures
Set type: small molecule perturbation
Association: gene-small molecule perturbation associations by differential expression of gene following small molecule perturbation
Measurement: gene expression by L1000 assay

mitoxantrone 10.0 um perturbation at 3 h in HEPG2 (Carcinogenome)

Increased expression (142):
- ABCC5 (ATP binding cassette subfamily C member 5)
- CXCL2 (C-X-C motif chemokine ligand 2)
- SFTPB (surfactant protein B)
- MAP7 (microtubule associated protein 7)
- PNKP (polynucleotide kinase 3'-phosphatase)
- GSTZ1 (glutathione S-transferase zeta 1)
- STIMATE (STIM activating enhancer)
- MYBL2 (MYB proto-oncogene like 2)
- CEBPZ (CCAAT enhancer binding protein zeta)
- COPS7A (COP9 signalosome subunit 7A)
- MYLK (myosin light chain kinase)
- SYNE2 (spectrin repeat containing nuclear envelope protein 2)
- DECR1 (2,4-dienoyl-CoA reductase 1)
- FPGS (folylpolyglutamate synthase)
- ADRB2 (adrenoceptor beta 2)
- STK10 (serine/threonine kinase 10)
- CORO1A (coronin 1A)
- LOC122526780 (uncharacterized LOC122526780)
- PPARG (peroxisome proliferator activated receptor gamma)
- E2F2 (E2F transcription factor 2)
- TSPAN6 (tetraspanin 6)
- AXIN1 (axin 1)
- VGLL4 (vestigial like family member 4)
- ADAM10 (ADAM metallopeptidase domain 10)
- BORCS8 (BLOC-1 related complex subunit 8)
- SMIM40 (small integral membrane protein 40)
- SKIC8 (SKI8 subunit of superkiller complex)
- HEBP1 (heme binding protein 1)
- PPP4C (protein phosphatase 4 catalytic subunit)
- SLC35A3 (solute carrier family 35 member A3)
- RSU1 (Ras suppressor protein 1)
- USP5 (ubiquitin specific peptidase 5)
- ANO10 (anoctamin 10)
- CYTH3 (cytohesin 3)
- SBDS (SBDS ribosome maturation factor)
- MNAT1 (MNAT1 component of CDK activating kinase)
- HSPBP1 (HSPA (Hsp70) binding protein 1)
- CD5L (CD5 molecule like)
- INTS3 (integrator complex subunit 3)
- TOP6BL (TOP6B like initiator of meiotic double strand breaks)
- PRKCD (protein kinase C delta)
- ABCA7 (ATP binding cassette subfamily A member 7)
- GABRA3 (gamma-aminobutyric acid type A receptor subunit alpha3)
- FBXW4 (F-box and WD repeat domain containing 4)
- INPP4B (inositol polyphosphate-4-phosphatase type II B)
- SERPINA10 (serpin family A member 10)
- U2AF2 (U2 small nuclear RNA auxiliary factor 2)
- CAMKMT (calmodulin-lysine N-methyltransferase)
- NEU2 (neuraminidase 2)
- MARCO (macrophage receptor with collagenous structure)
- SCRN1 (secernin 1)
- LMO7 (LIM domain 7)
- NIPSNAP1 (nipsnap homolog 1)
- UNC13A (unc-13 homolog A)
- FBXO40 (F-box protein 40)
- PRCP (prolylcarboxypeptidase)
- ANKS1A (ankyrin repeat and sterile alpha motif domain containing 1A)
- CYB561 (cytochrome b561)
- SCRN3 (secernin 3)
- DYNLT3 (dynein light chain Tctex-type 3)
- SNX13 (sorting nexin 13)
- SIRT3 (sirtuin 3)
- HMGCL (3-hydroxy-3-methylglutaryl-CoA lyase)
- PPP1CA (protein phosphatase 1 catalytic subunit alpha)
- CHMP2A (charged multivesicular body protein 2A)
- SNX6 (sorting nexin 6)
- ARPC4-TTLL3 (ARPC4-TTLL3 readthrough)
- RALB (RAS like proto-oncogene B)
- NELL1 (neural EGFL like 1)
- CHN1 (chimerin 1)
- FIG4 (FIG4 phosphoinositide 5-phosphatase)
- RBFOX1 (RNA binding fox-1 homolog 1)
- GPR45 (G protein-coupled receptor 45)
- MBD5 (methyl-CpG binding domain protein 5)
- TSEN2 (tRNA splicing endonuclease subunit 2)
- FABP3 (fatty acid binding protein 3)
- RPGRIP1L (RPGRIP1 like)
- RPRD1A (regulation of nuclear pre-mRNA domain containing 1A)
- DHRS7 (dehydrogenase/reductase 7)
- FKBP1B (FKBP prolyl isomerase 1B)
- NUCB2 (nucleobindin 2)
- EYA1 (EYA transcriptional coactivator and phosphatase 1)
- PRELID3A (PRELI domain containing 3A)
- ARL3 (ARF like GTPase 3)
- CSTPP1 (centriolar satellite-associated tubulin polyglutamylase complex regulator 1)
- TMEM59 (transmembrane protein 59)
- GNG10 (G protein subunit gamma 10)
- LMAN1 (lectin, mannose binding 1)
- SYCP2 (synaptonemal complex protein 2)
- SGCB (sarcoglycan beta)
- FBXL2 (F-box and leucine rich repeat protein 2)
- HPCA (hippocalcin)
- SDHB (succinate dehydrogenase complex iron sulfur subunit B)
- ASCC3 (activating signal cointegrator 1 complex subunit 3)
- RAPGEF1 (Rap guanine nucleotide exchange factor 1)
- BAD (BCL2 associated agonist of cell death)
- RGS1 (regulator of G protein signaling 1)
- HOXB3 (homeobox B3)
- CPLX2 (complexin 2)
- KMT5A (lysine methyltransferase 5A)
- ACOT9 (acyl-CoA thioesterase 9)
- NAPSA (napsin A aspartic peptidase)
- CARS2 (cysteinyl-tRNA synthetase 2, mitochondrial)
- ZNF226 (zinc finger protein 226)
- TIAM1 (TIAM Rac1 associated GEF 1)
- SNX24 (sorting nexin 24)
- HEMK2 (HemK methyltransferase 2, ETF1 glutamine and histone H4 lysine)
- DPY19L4 (dpy-19 like 4)
- IFT57 (intraflagellar transport 57)
- DYNC2LI1 (dynein cytoplasmic 2 light intermediate chain 1)
- PXMP2 (peroxisomal membrane protein 2)
- ZNF205 (zinc finger protein 205)
- VSX1 (visual system homeobox 1)
- NLRP2B (NLR family pyrin domain containing 2B)
- DPH2 (diphthamide biosynthesis 2)
- NUDCD3 (NudC domain containing 3)
- DNAJB2 (DnaJ heat shock protein family (Hsp40) member B2)
- GGA2 (golgi associated, gamma adaptin ear containing, ARF binding protein 2)
- ACADL (acyl-CoA dehydrogenase long chain)
- PAFAH1B3 (platelet activating factor acetylhydrolase 1b catalytic subunit 3)
- ACKR5 (atypical chemokine receptor 5)
- ANO1 (anoctamin 1)
- LCMT1 (leucine carboxyl methyltransferase 1)
- RECQL4 (RecQ like helicase 4)
- MKS1 (MKS transition zone complex subunit 1)
- APH1B (aph-1B gamma-secretase subunit)
- PSEN2 (presenilin 2)
- MAPKAP1 (MAPK associated protein 1)
- ADGRB3 (adhesion G protein-coupled receptor B3)
- RBKS (ribokinase)
- MFSD6 (major facilitator superfamily domain containing 6)
- NUCB1 (nucleobindin 1)
- DCTD (dCMP deaminase)
- CTNNAL1 (catenin alpha like 1)
- TOMM6 (translocase of outer mitochondrial membrane 6)
- NECTIN4 (nectin cell adhesion molecule 4)
- ARMCX4 (armadillo repeat containing X-linked 4)
- RNF103-CHMP3 (RNF103-CHMP3 readthrough)
- OLA1 (Obg like ATPase 1)
- UNC13B (unc-13 homolog B)
- YAF2 (YY1 associated factor 2)
- DERA (deoxyribose-phosphate aldolase)

Decreased expression (103):
NFKBIA, MYC, FASTKD5, IER3, TRIB1, RPP38, CDKN1B, DNAJB1, LDHD, DDIT4, RFC2, IARS2, CASP7, DUSP6, ST6GALNAC2, ARID5B, SUV39H1, KLHL21, CEBPA, TBPL1, ADO, IDH1, KEAP1, ALAS1, ZBTB35,
KDM3A, CGRRF1, PCNA, FOSL1, ID2, NOP56, YTHDF1, SMG8, TIPARP, CCNB1, TXLNA, SLC7A5, CDK7, LAP3, GCC1, SUPV3L1, TXNRD1, HOXA5, IER5, ZW10, DSG2, IER2, ZMIZ1, HSD17B11, SQSTM1,
RNF139, HMGCS1, YRDC, BCL10, NCK1, CCNB2, SLC25A46, UFM1, NRBF2, ISG20L2, CEBPB, SLC25A44, LOC102724023, BIRC2, ZNF7, FEM1C, TRIM13, VTA1, PLEKHJ1, GSPT2, LIF, UTP3, TNFAIP3, FGFR4, GDF15,
PRCC, CX3CR1, MAPK6, RESF1, CLIP2, MIURF, HSPA6, RNF31, G3BP1, DUSP5, RLF, NFE2L2, RNF4, NUP62, OGN, SCGB1D2, KLF10, ZNF267, TOB1, AKR1C3, TRIB3, RAB9A, KLHL9, TUBB4A, ADNP,
CASP3, TBCC, RIOK2
